# CRCGN017_MCF10A.TP53.M_24H:I06

Organism: Homo sapiens
Source: Harmonizome dataset Carcinogenome Chemical Perturbation Carcinogenicity Signatures
Set type: small molecule perturbation
Association: gene-small molecule perturbation associations by differential expression of gene following small molecule perturbation
Measurement: gene expression by L1000 assay

isoniazid 11.14 um perturbation at 24 h in MCF10A.TP53.M (Carcinogenome)

Increased expression (8):
CXCL2 VAV3 IGHMBP2 PACSIN3 PARP1 ACAA1 SACM1L PSMD10

Decreased expression (8):
DERA, RPIA, ISOC1, CHIC2, YME1L1, HIF1A, COG7, ABI1
